iohexol
Homo sapiens, Harmonizome dataset LINCS L1000 CMAP Chemical Perturbation Consensus Signatures

A benzenedicarboxamide compound having N-(2,3-dihydroxypropyl)carbamoyl groups at the 1- and 3-positions, iodo substituents at the 2-, 4- and 6-positions and an N-(2,3-dihydroxypropyl)acetamido group at the 5-position. (Chemical Entities of Biological Interest Ontology, CHEBI_31709)

Set type: small molecule perturbation
Association: gene-small molecule associations by differential expression of gene following small molecule perturbation
Measurement: gene expression by L1000 assay

Increased expression (5):
TIE1, CHRNB3, SMC1A, ADGRL4, KLF2

Decreased expression (3):
- CEMIP2 (cell migration inducing hyaluronidase 2)
- CASK (calcium/calmodulin dependent serine protein kinase)
- RASGRF1 (Ras protein specific guanine nucleotide releasing factor 1)
